# BRD-K78599730_manumycin A_RKO_6.0_h_9.07999992371_um

Organism: Homo sapiens
Source: Harmonizome dataset LINCS L1000 CMAP Signatures of Differentially Expressed Genes for Small Molecules
Set type: small molecule perturbation
Association: gene-small molecule associations by differential expression of gene following small molecule perturbation
Measurement: gene expression by L1000 assay

Increased expression (91):
BAG3 MICAL2 NR4A3 MAN1A1 COL4A6 DKK3 SCD FDX1 EPAS1 TRD COL4A5 CEP15 HPRT1 ACOT13 CD9 PIK3IP1 THEMIS2 IGHM VTCN1 POSTN GPNMB DNAJB4 RGCC COLEC12 BMP4
HMOX1 ADH1B CEP57 SRC PDLIM3 CHMP4A FHL1 HLA-DQA1 VCAN RGS5 H2BC8 NPTX2 NR2F1 TPD52 FTH1 PRKCI NEBL CD1E BEX4 HLA-DPA1 PBX1 ENC1 SERPINA1 CD52 1060P11.3
EIF5 HSPA2 SERINC5 MMP12 CADM1 BEX1 UGP2 EFHD1 TCF4 S100A8 GADD45B GATA3 CPE SLC7A7 ATP6V1C1 SH3BGRL RCBTB2 GLUL PLCL1 CD44 COL5A2 SERINC3 CAMK2N1 GJA1 TBX3
AK5 HSPH1 FILIP1L TRDV3 IGFBP5 TRPS1 XIST THBS1 METRN SEMA3C MPO SULF1 HES1 CREM FABP4 FN1

Decreased expression (77):
ABCF3, ACLY, ACSL1, ANKRD10, APBB2, ARHGEF2, B4GALT5, BIN1, BTK, C2CD2, CAMSAP2, CCND1, CCNF, CD47, CDC42, CHAC1, CHERP, CSTA, CXCL8, DDX3Y, DKK1, EDF1, EIF4G1, ERBB2, FLNA,
GNA11, GOLM1, GRWD1, GSTP1, IER3, IFITM2, IGFBP6, ITGB5, KAZN, KIF2C, KLF4, KRT10, LBR, LGALS3BP, LIMA1, LPCAT1, LTBP3, LY6E, MAP2K3, MET, MGLL, MRPL12, MTA1, MTCL1, NFATC3,
NUP62, PEBP1, PLAC8, PODXL, PRDX2, PRR7, PTTG1IP, PYCARD, RPL36, RPS4Y1, RRP1B, SCAND1, SLC7A1, SLCO1B3, SORD, SRD5A1, STAT3, SUV39H1, TCN1, TNFRSF10B, TRIO, TSPAN8, UBE2S, UGCG, VAT1,
VGLL4, YTHDF2
